Set: CPC006 HT29 6H-nutlin-3-44.4
Species: Homo sapiens
Database: Enrichr library LINCS L1000 Chem Pert
Set type: genes differentially expressed after treatment with a drug or compound
Resource: https://clue.io/

Up-regulated or higher (27):
ADAM10, CBLL1, CCDC144A, CD40, CENPS, CHST5, CLPX, COCH, CPNE6, CPS1, CYP2J2, DCAF11, GREM2, HCRTR2, INHBE, ITGB6, MAIP1, PHGDH, PLS1, PRKAG2, SORBS3, TRIM13, UTP25, ZNF839, ZNF93,
ZNRF4, ZRSR2

Down-regulated or lower (4):
- CCL5 (C-C motif chemokine ligand 5)
- EGFR (epidermal growth factor receptor)
- ITCH (itchy E3 ubiquitin protein ligase)
- TDRD3 (tudor domain containing 3)
